CPC012 MCF7 6H-BRD-K74797618-10.0
Homo sapiens, Enrichr library LINCS L1000 Chem Pert

Set type: genes differentially expressed after treatment with a drug or compound
Resource: https://clue.io/

Up-regulated or higher (54):
- CLDN7 (claudin 7)
- CEP104 (centrosomal protein 104)
- CFH (complement factor H)
- HEMK1 (HemK methyltransferase 1, mitochondrial release factors N(5)-glutamine)
- ARHGAP35 (Rho GTPase activating protein 35)
- BSPRY (B-box and SPRY domain containing)
- CDK10 (cyclin dependent kinase 10)
- UBQLN2 (ubiquilin 2)
- RAD50 (RAD50 double strand break repair protein)
- IGHM (immunoglobulin heavy constant mu)
- NOP16 (NOP16 nucleolar protein)
- CDHR1 (cadherin related family member 1)
- CD40 (CD40 molecule)
- REEP5 (receptor accessory protein 5)
- JUN (Jun proto-oncogene, AP-1 transcription factor subunit)
- AMZ2 (archaelysin family metallopeptidase 2)
- PLXNA1 (plexin A1)
- PTK2B (protein tyrosine kinase 2 beta)
- CNTN1 (contactin 1)
- TLCD3A (TLC domain containing 3A)
- CYP2J2 (cytochrome P450 family 2 subfamily J member 2)
- AMT (aminomethyltransferase)
- BCLAF1 (BCL2 associated transcription factor 1)
- ZNF586 (zinc finger protein 586)
- BAP1 (BRCA1 associated deubiquitinase 1)
- ARL6IP1 (ARL6 interacting reticulophagy regulator 1)
- HNRNPA3 (heterogeneous nuclear ribonucleoprotein A3)
- SLC27A3 (solute carrier family 27 member 3)
- TBC1D1 (TBC1 domain family member 1)
- GREM2 (gremlin 2, DAN family BMP antagonist)
- ISYNA1 (inositol-3-phosphate synthase 1)
- ELF5 (E74 like ETS transcription factor 5)
- EN1 (engrailed homeobox 1)
- HSPH1 (heat shock protein family H (Hsp110) member 1)
- MELK (maternal embryonic leucine zipper kinase)
- FOXC2 (forkhead box C2)
- ERLIN1 (ER lipid raft associated 1)
- NREP (neuronal regeneration related protein)
- EI24 (EI24 autophagy associated transmembrane protein)
- HNF4G (hepatocyte nuclear factor 4 gamma)
- ARHGAP33 (Rho GTPase activating protein 33)
- INVS (inversin)
- CCL25 (C-C motif chemokine ligand 25)
- KLHL21 (kelch like family member 21)
- CCND2 (cyclin D2)
- KIF25 (kinesin family member 25)
- REG1CP (regenerating family member 1 gamma, pseudogene)
- HSP90B1 (heat shock protein 90 beta family member 1)
- UTP14A (UTP14A small subunit processome component)
- FBXL12 (F-box and leucine rich repeat protein 12)
- TAF1A (TATA-box binding protein associated factor, RNA polymerase I subunit A)
- CCR9 (C-C motif chemokine receptor 9)
- FAM149B1 (family with sequence similarity 149 member B1)
- PNP (purine nucleoside phosphorylase)

Down-regulated or lower (37):
- BCL6 (BCL6 transcription repressor)
- ATP6V0C (ATPase H+ transporting V0 subunit c)
- SOS2 (SOS Ras/Rho guanine nucleotide exchange factor 2)
- DCP1A (decapping mRNA 1A)
- CCDC40 (coiled-coil domain 40 molecular ruler complex subunit)
- CCL22 (C-C motif chemokine ligand 22)
- HLA-DRA (major histocompatibility complex, class II, DR alpha)
- SPAG7 (sperm associated antigen 7)
- CYP2A7P1 (cytochrome P450 family 2 subfamily A member 7 pseudogene 1)
- CCDC33 (coiled-coil domain containing 33)
- GPD2 (glycerol-3-phosphate dehydrogenase 2)
- SNTB2 (syntrophin beta 2)
- NALF2 (NALCN channel auxiliary factor 2)
- IGHM (immunoglobulin heavy constant mu)
- APMAP (adipocyte plasma membrane associated protein)
- ASGR1 (asialoglycoprotein receptor 1)
- AOX1 (aldehyde oxidase 1)
- CCHCR1 (coiled-coil alpha-helical rod protein 1)
- PSMB10 (proteasome 20S subunit beta 10)
- COPB2 (coat protein complex I subunit beta 2)
- KRT84 (keratin 84)
- TMCO1 (transmembrane and coiled-coil domains 1)
- CDC14B (cell division cycle 14B)
- GNPAT (glyceronephosphate O-acyltransferase)
- CTSD (cathepsin D)
- NPRL3 (NPR3 like, GATOR1 complex subunit)
- GOLT1B (golgi transport 1B)
- ABHD4 (abhydrolase domain containing 4, N-acyl phospholipase B)
- QKI (QKI, KH domain containing RNA binding)
- DENR (density regulated re-initiation and release factor)
- PPP2R5B (protein phosphatase 2 regulatory subunit B'beta)
- DBP (D-box binding PAR bZIP transcription factor)
- YWHAE (tyrosine 3-monooxygenase/tryptophan 5-monooxygenase activation protein epsilon)
- ATP9A (ATPase phospholipid transporting 9A)
- ALDH3B1 (aldehyde dehydrogenase 3 family member B1)
- ENPP1 (ectonucleotide pyrophosphatase/phosphodiesterase 1)
- PAFAH1B3 (platelet activating factor acetylhydrolase 1b catalytic subunit 3)
